# Sotalol-2000 mg/kg in Water-Rat-Liver-5d

Organism: Rattus norvegicus
Source: Enrichr library DrugMatrix
Set type: genes differentially expressed in rat or human cells and tissues after a compound
Resource: https://ntp.niehs.nih.gov/drugmatrix/

Up-regulated or higher (261):
Rdh16, Serp1, Spcs3, Otc, Serping1, Ctsc, Bzw1, UGT1A6, C5l1, Zfp354a, Cyp2c22, Dsp, Marchf6, Pnpla2, Dhtkd1, Arf4, Hrg, Tacr1, Cyp51, Retreg1, F10, Gars1, Ephx2, Rps3a, Pgrmc1,
Tpm4, LOC120102456, C17h6orf62-ps1, Havcr1, Enc1, Wbp1l, Acsl1, Sds, Hmga2, Trak1, Ifrd1, Secisbp2l, Ammecr1l, Acox1, Apoa5, Diaph1, SULT1C1, Hmgcs1, Rps8, Akr1d1, Tgoln2, Gda, Pdia3, Srsf5, Cops2,
Sypl1, Slco1a1, Chka, G6pc1, F5, Pdlim1, Mfsd2a, Pigr, Fth1, A2m, Socs2, Rab6a, Canx, Plpp3, Nr1h4, Aldh6a1, Adtrp, Apoa2, Sdcbp, Acadm, Ctsl, Npm1, Tcp1, Serpina3c, Atp5f1a,
Cdv3l1, Il6r, Ivns1abp, Cd14, Osgin1, Rnase4, Dst, Akr7a3, Rapgef4, Pts, Abcc2, Fmo3, Stradb, Atp6ap2, C4bpb, Polg2, Tat, Mtss1, Calm2, Fads1, Hhex, Pttg1ip, Ephx1, Nop9, Lamp2,
Son, Selenop, Ccl6, Aadat, Cp, Ddc, Rarb, Csad, Sparc, Itih4, Cd74, Rmnd5a, Gstm1, Fetub, Cyp2c6, Ceacam1, Pon2, Klkb1, Stat3, Serpina3m, Ppp1r3c, Btg2, Sephs2, Zfand6, Ahcy,
Gclc, Cxcl1, Cr1l, LOC120101643, Herpud1, Maob, Gbe1, Nlgn2, Thada, Tsku, Sorbs1, Trpm7, Cyp1a2, Pnp, Insig2, Glul, Selenoi, Acsl4, Sult1a1, Cdkn1a, Ece1, Mapk6, Cfi, Rida, Cth,
Gck, Enpp2, Glod5, Cpb2, Sc5d, Ankrd13c, Prps1, Clpx, Dpp4, Papss2, Serpind1, Nsdhl, Egfr, Akr1c14, Adh1c, C1qbp, Mat1a, Alb, Stk10, Pgam1, Hmox1, Hp, Rnf128, Atp5mc2, Pon1,
Pitrm1, Kat2b, Echdc1, Coa5, Eif5, Rapgef5, Cpt1a, Cltc, Ca3, Atp2b1, Cyp7a1, Gstt3, Abhd17c, Fmo5, Crot, Tmed7, Osbpl9, Pgk1, Dstn, Ibsp, Slc10a1, Sert1, Snx5, Cyp3a23-3a1, Ppfibp1,
Rbm39, RT1-Da, Minpp1, Cycs, Ugdh, LOC679725, Pck1, Avpr1a, Aldh3a2, Mrfap1, Cyp3a18, Hmgcr, Cdo1, Hnrnpk, Cxcl9, Gnai3, Nudt4, Slc38a2, HIAT1, Litaf, Serpina3n, Os9, Klf9, Napa, Pah,
Pcca, Enpp3, Tram1, Ap2m1, Irf2bpl, Tm9sf2, Slc2a2, Nfib, Dio1, Hadh, Abcb11, Ugt2b15, Ap1ar, Usp14, Ebp, Ces1c, Nedd4l, Apcs, Emc3, Msmo1, Tmed10, Myo1b, Rack1, Clk4, Ybx3,
Zfx, Fah, Srd5a1, Arl8b, Sptbn1, Atp1b1, Ube2b, Cyp2c11, Acta2, Vmp1, Slc16a1

Down-regulated or lower (339):
Rps20, Lamtor2, Acy1, Asic3, Mrpl32, Psmc2, Naxe, Tsc22d1, Bsg, Micos10, Psmd3, Mrps23, Gclm, Mbl1, Sec11c, Atp5f1c, Mcee, Tmem205, Apoc1, Psmb7, C18h18orf32, Amacr, Lcat, Prpsap2, Sult1e1,
Cela1, Rai14, P4hb, Manf, Bcas2, Etfb, Rbis, Rpl23, Ostf1, Rab5if, Gsta2, Tmem223, Cstb, Hspe1, Mpc1, Atp5po, Ghdc, Gnpnat1, Cbr4, Slc66a2, Pbld1, Rnls, Txn1, Comt, Perp,
Cyp2e1, Trir, Selenof, Stac3, Adora3, Gnb1, Fbp1, Ppp1ca, Bola3, Ciao2a, Mrps12, Ninj1, Arf5, Stard10, Mrpl18, Cdh1, Rnd2, Polr2i, C1h11orf98, Katnbl1, Psma4, Hprt1, Rpsa, Pabir1, Cyb5a,
Rps15, Selenow, Fasn, Pdcd6ip, Mpnd, Dpys, Ndufaf8, Gamt, Acadl, Azgp1, Shmt2, Ndufb8, Stap2, C13h1orf115, Nedd8, Hsd17b2, Rarres2, Bkgd, Mrps24, Timm23, Csrp1, Ndufs2, Sdhb, Fbxo9, Atp5f1d,
Mrps14, Gc, Tspan12, Rbp1, Nipsnap1, Wbp2, Psma6, Msrb1, Mif, Asgr2, Atp6v1c1, Khk, Cox7b, Rps19, Wfdc2, Timm10, Ei24, G0s2, Rpl32, Asgr1, Pgap6, Ndufb11, Pop5, Cxxc5, Mpst,
Cuta, Isca2, Acat1, Hikeshi, Fabp1, S100a16, Mrps25, Fkbp11, Akr1a1, Exosc5, Fahd2a, Selenbp1, Anapc2, Psme1, Mgat1, Capn15, Gcgr, Nfe2l2, Macrod1, Orm1, Psmb3, Dnajc3, Haao, Oaf, Dcxr,
Ethe1, Kcna2, Rps10, Slc22a1, Nrep, Sdf2l1, Yrdc, Mrpl11, Lamtor4, Rpl10, Churc1, Acox2, Tbca, Tmt1a, Cideb, Atp6v0b, HSD3B, Ppp4r3a, Urah, Fabp7, RGD1564906, Washc3, Mtarc1, Tmem126a, Rexo2,
Mrpl28, Atp5mc1, Mrpl17, Pold4, Bri3, Sod1, Hal, Copb2, Spp2, Ftcd, Bola1, Ndufs7, Lrp1, Gucy1b2, Qprt, Pemt, Atp5mf, Acly, Psmd4, Grpel1, Ccs, Gchfr, Anapc11, Nme3, Ssr2,
Sar1b, Tmem53, Ndufa5, Uqcc2, Mrps5, Exosc4, Sec11a, Cmbl, Ran, Cox7a2l, Agxt2, Guk1, Eef1b2, Rpl35a, Dusp2, Pole4, Mrps9, Eif2s1, Rdh7, Aox1, Rnaset2, Glyatl2, Ppa1, Ndufv2, Tst,
Pdk1, Iah1, Apoa1, Gemin6, Gadd45gip1, Cib1, Upb1, Retsat, Gsta3, Use1, Ebpl, Babam2, Atp5pb, Snrnp25, Map2k5, Rrp7a, Tln2, Creld2, Vps29, Stbd1, Mrps35, Proc, Uqcrh, Ldha, Pmvk,
Rnf130, Eef2, Pfdn5, Pfdn1, Tubb4b, Nubp1, Ubl4a, Hspa5, Nit1, Grhpr, Gnmt, Nme2, Cope, Rcl1, Inmt, Timm13, Mrpl53, Serpina10, Txndc15, Hao2, Mgst1, Gls2, Mrpl15, Acaa2, Tpt1,
Sult2a1, Vkorc1, Mrpl41, Dnpep, Mrps33, Ccdc12, Hacl1, Gch1, Serf2, Nit2, Prdx4, Apoe, Adra2b, Banf1, Ldhal1, Acadvl, Psmb4, Mrps16, Ang, Cpn1, Mrpl16, RGD1561181, Sigmar1, Pxmp2, RGD1565157,
Nr1h3, Abcc6, Dohh, Vps51, Arap1, Mgmt, Fmc1, Masp2, Gne, Hspa8, Ssna1, Prkd3, Tmem176a, Samm50, Cops9, Spon2, Lias, Rpl39, Plbd2, Crym, Baat, Rps17, Selenoh, Kank1, Cd302,
Rps11, Lage3, Tyrobp, Id3, Tmem256, Ndufb7, Prdx1, Gpha2, Dhrs1, Prodh2, Psmb10, Cox14, Slc22a18, Pdia4
